Set: Belzutifan_HS-578T
Species: Homo sapiens
Database: Harmonizome dataset Tahoe Therapeutics Tahoe 100M Perturbation Atlas
Description: Belzutifan perturbation in HS-578T cell line (Tahoe Therapeutics)
Set type: drug perturbation
Association: gene-drug perturbation associations by differential expression of gene following drug perturbation
Measurement: gene expression by RNA-seq

Increased expression (100):
- SERPINE1 (serpin family E member 1)
- TGFBI (transforming growth factor beta induced)
- COL1A1 (collagen type I alpha 1 chain)
- NKAIN3 (sodium/potassium transporting ATPase interacting 3)
- MT2A (metallothionein 2A)
- EXT1 (exostosin glycosyltransferase 1)
- CD44 (CD44 molecule (IN blood group))
- CDH13 (cadherin 13)
- ACTG1 (actin gamma 1)
- MBNL1 (muscleblind like splicing regulator 1)
- ZBTB20 (zinc finger and BTB domain containing 20)
- MARCKS (myristoylated alanine rich protein kinase C substrate)
- GOLGB1 (golgin B1)
- ZSWIM6 (zinc finger SWIM-type containing 6)
- EIF1 (eukaryotic translation initiation factor 1)
- LPP (LIM domain containing preferred translocation partner in lipoma)
- PDLIM5 (PDZ and LIM domain 5)
- FTH1 (ferritin heavy chain 1)
- SQSTM1 (sequestosome 1)
- PARP14 (poly(ADP-ribose) polymerase family member 14)
- GBE1 (1,4-alpha-glucan branching enzyme 1)
- BNIP3L (BCL2 interacting protein 3 like)
- STC1 (stanniocalcin 1)
- PLOD2 (procollagen-lysine,2-oxoglutarate 5-dioxygenase 2)
- INHBA (inhibin subunit beta A)
- VPS13B (vacuolar protein sorting 13 homolog B)
- NPM1 (nucleophosmin 1)
- IGFBP7 (insulin like growth factor binding protein 7)
- HSP90AA1 (heat shock protein 90 alpha family class A member 1)
- SEC31A (SEC31 homolog A, COPII component)
- SP100 (SP100 nuclear body protein)
- ATP2B4 (ATPase plasma membrane Ca2+ transporting 4)
- HIVEP2 (HIVEP zinc finger 2)
- RAB2A (RAB2A, member RAS oncogene family)
- ZBTB38 (zinc finger and BTB domain containing 38)
- ANXA2 (annexin A2)
- GLIS3 (GLIS family zinc finger 3)
- RSU1 (Ras suppressor protein 1)
- DST (dystonin)
- FAM107B (family with sequence similarity 107 member B)
- ITGA2 (integrin subunit alpha 2)
- SPOCK1 (SPARC (osteonectin), cwcv and kazal like domains proteoglycan 1)
- ALCAM (activated leukocyte cell adhesion molecule)
- TTC3 (tetratricopeptide repeat domain 3)
- RABGEF1 (RAB guanine nucleotide exchange factor 1)
- CALU (calumenin)
- MACF1 (microtubule actin crosslinking factor 1)
- TNFAIP3 (TNF alpha induced protein 3)
- WWTR1 (WW domain containing transcription regulator 1)
- NEK10 (NIMA related kinase 10)
- LOC102724023 (glutamine amidotransferase class 1 domain containing 3B)
- INTS6 (integrator complex subunit 6)
- CALD1 (caldesmon 1)
- SLC4A7 (solute carrier family 4 member 7)
- CSPP1 (centrosome and spindle pole associated protein 1)
- ATXN1 (ataxin 1)
- SEC22A (SEC22 homolog A, vesicle trafficking protein)
- NFATC2 (nuclear factor of activated T cells 2)
- TLE4 (TLE family member 4, transcriptional corepressor)
- LRRFIP1 (LRR binding FLII interacting protein 1)
- BBS9 (Bardet-Biedl syndrome 9)
- MAGI2 (membrane associated guanylate kinase, WW and PDZ domain containing 2)
- FTL (ferritin light chain)
- LOX (lysyl oxidase)
- HSPA8 (heat shock protein family A (Hsp70) member 8)
- DNAJA1 (DnaJ heat shock protein family (Hsp40) member A1)
- AKAP9 (A-kinase anchoring protein 9)
- MTDH (metadherin)
- KIAA1328 (KIAA1328)
- ZNF644 (zinc finger protein 644)
- TM4SF1 (transmembrane 4 L six family member 1)
- ST3GAL1 (ST3 beta-galactoside alpha-2,3-sialyltransferase 1)
- FNIP1 (folliculin interacting protein 1)
- ASAP1 (ArfGAP with SH3 domain, ankyrin repeat and PH domain 1)
- NAV2 (neuron navigator 2)
- AHNAK (AHNAK nucleoprotein)
- ASPH (aspartate beta-hydroxylase)
- HDAC9 (histone deacetylase 9)
- ARFGAP3 (ARF GTPase activating protein 3)
- CLTC (clathrin heavy chain)
- ERC2 (ELKS/RAB6-interacting/CAST family member 2)
- PALLD (palladin, cytoskeletal associated protein)
- VCL (vinculin)
- EIF4G3 (eukaryotic translation initiation factor 4 gamma 3)
- IARS1 (isoleucyl-tRNA synthetase 1)
- SIK3 (SIK family kinase 3)
- COL3A1 (collagen type III alpha 1 chain)
- KAT6B (lysine acetyltransferase 6B)
- HIPK2 (homeodomain interacting protein kinase 2)
- PDIA5 (protein disulfide isomerase family A member 5)
- RFX3 (regulatory factor X3)
- HDLBP (high density lipoprotein binding protein)
- CUX1 (cut like homeobox 1)
- PLCB1 (phospholipase C beta 1)
- CAVIN1 (caveolae associated protein 1)
- WRN (WRN RecQ like helicase)
- RAB7A (RAB7A, member RAS oncogene family)
- PSME4 (proteasome activator subunit 4)
- RPS2 (ribosomal protein S2)
- ANKHD1 (ankyrin repeat and KH domain containing 1)

Decreased expression (100):
FN1, NDRG1, ATP13A3, VEGFA, COL6A3, COL1A2, F3, TMSB10, HSPA5, KLF7, SPARC, SPAG9, TPM4, CALR, ITGA5, TIMP3, NAMPT, LOXL2, PTMA, RTN4, ITGB1, SMAD3, CADM1, ELL2, PKM,
GRB10, ADAM9, COL5A1, YWHAZ, KMT2E, RPL35A, NFKBIZ, COL7A1, ANKRD11, COL6A1, S100A9, KDM7A, LMAN1, TAPBP, TMEM165, ICAM1, ECE1, RBPJ, CLIC4, BHLHE40, RERE, USP3, ZNF292, S100A6, ZFAND3,
ADAM17, PJA2, MRPS6, MYH9, PTK2, PTPN14, ADAMTS6, TNFRSF10B, PHLDA1, TENT4A, SKIC3, YBX1, ERO1A, LOC112694756, HAS2, NRP1, TRIO, UBA6, ARRDC3, MATR3, SREK1, RIPK2, PDE10A, PTPN12, SLC20A1,
HMGA1, TFG, EHD2, KIAA1217, SEPTIN7, GSK3B, HNRNPA2B1, AGFG1, SGIP1, YEATS2, TENT5A, PFN1, GNAS, CANX, CAMTA1, PARP8, PACSIN2, RPS20, GPCPD1, RPL28, HMGCS1, RNF168, CYB5R3, IL6, RAB6A
